Gene set: cromoglicic acid-3475
Species: Homo sapiens
Database: Harmonizome dataset CMAP Signatures of Differentially Expressed Genes for Small Molecules
Set type: small molecule perturbation
Association: gene-small molecule associations by differential expression of gene following small molecule perturbation
Measurement: gene expression by microarray

Increased expression (99):
SLC1A4, SIGLEC7, EEA1, REPS1, SLC44A1, NSD3, HMOX1, XRCC2, MED18, CCNF, JHY, PLXNB1, TOP3A, KRT8, CSNK1E, TP53I11, GNL3L, NPAS2, KIAA0930, RECQL5, CFLAR, DIAPH2, RFNG, LHX6, TRIO,
DAPK2, GPLD1, ANKRD6, GREB1, RRP12, GPER1, CCDC186, REL, ST3GAL2, MAPK7, MCF2L, OAZ3, TMEM63A, TEP1, IKBKB, PPP3R1, POMT2, HDAC7, RNF2, ZMYND8, RNFT1, NMT1, PIGC, RNF31, PGF,
SUZ12P1, TUBA3D, DENND4C, SOS2, ZIC3, PHF14, SRI, CDKAL1, TAPBP, ZNF652, ZMIZ2, NUP188, FSCN1, CLN8, ADGRL1, MT1E, LRP12, PSMB2, PLEKHO2, ORC5, SIK3, SPRY2, RABGAP1, ZNF76, PIM2,
NEURL1, DYNC1LI2, CDON, PRRG4, DOK1, ARHGEF4, SLC24A1, WNK1, N4BP1, SLC24A3, GINS4, ZNF532, STS, CYP1A2, CAMK4, PCDHGB5, SS18, B4GALT6, SEC24D, E2F4, PER1, EPHX2, NDUFB8, ZNF665

Decreased expression (99):
PRICKLE3, TOP6BL, GLI3, TMC5, SGCG, PRPH, GARRE1, PITPNM1, GTF3C5, ZNF282, LPAR4, MBNL3, TMEM53, PPT2, ADPRM, CIC, ALDOC, NRGN, ZNF480, SOX3, ENO2, RNF121, CRYBB2P1, PROS1, TXLNG,
H4C11, ZC3H3, TEAD3, CRLF1, CALCOCO1, TBC1D19, H3C2, ST3GAL5, SH2B3, PLD3, GRB7, CDK20, FBXO22, SLC31A2, NXPH4, RASAL1, LY6D, FMO4, MRPL52, SP1, NEK11, ARL15, TUBG2, ZNF668, PDP1,
FAM131A, C14orf93, CENPO, SLC27A6, ABLIM3, BMERB1, FUZ, TIMM9, FBRS, GNG4, BCL2L2, SEC61A2, KIAA0319L, ENTPD5, ZMAT5, RAB30, ATP8B2, CIRSR, GPR143, LZTS3, RAB11FIP5, ADGRE5, NECAB3, ARHGDIB, ARF5,
CHKB, DENND1A, TEDC2, MOCS3, CRY2, TWF2, HSD17B11, GIT1, POLR3D, NDE1, BCL9, TUBA3C, ETAA1, IDI2-AS1, ENTREP1, PDZD8, LYRM9, STK25, ORAI3, LHPP, ZNF205, MUL1, CA11, CSTA
